# BRD-A30437061_-666_HT29_6.0_h_10.0_um

Organism: Homo sapiens
Source: Harmonizome dataset LINCS L1000 CMAP Signatures of Differentially Expressed Genes for Small Molecules
Set type: small molecule perturbation
Association: gene-small molecule associations by differential expression of gene following small molecule perturbation
Measurement: gene expression by L1000 assay

Increased expression (73):
1060P11.3, ADA2, ADH1B, ADIRF, AHNAK2, AIDA, ALDOC, APLP2, ATF3, ATP6AP2, BEX4, CALD1, CAPG, CCN5, CD14, CD38, CDH1, CDK5R1, CES1, CHI3L1, COL11A1, COL3A1, CSRP2, CSTA, CTSK,
CXCL13, CYBB, CYP4B1, DCN, ECHDC3, EGR2, FBLN1, FZD6, G0S2, GPM6B, GPNMB, HBB, IDO1, IFITM1, KRT14, KRT5, LUM, LY96, MAFB, MARCHF2, MME, MOSPD1, NR4A2, NUPR1, PBX3,
PERP, PGGHG, PLAU, PMAIP1, PPP1R3C, PRAME, PTGS1, RARRES2, RCBTB2, SCPEP1, SDC2, SFN, SLC39A6, SORD, STK26, TMEM158, TNFSF10, TPD52, TUBA1A, TXNIP, VIM, VTCN1, ZNF331

Decreased expression (84):
- ADNP (activity dependent neuroprotector homeobox)
- ARGLU1 (arginine and glutamate rich 1)
- ATAD2 (ATPase family AAA domain containing 2)
- AURKA (aurora kinase A)
- CA2 (carbonic anhydrase 2)
- CANT1 (calcium activated nucleotidase 1)
- CCNA2 (cyclin A2)
- CD58 (CD58 molecule)
- CDC20 (cell division cycle 20)
- CDC25A (cell division cycle 25A)
- CDC25B (cell division cycle 25B)
- CDK7 (cyclin dependent kinase 7)
- CENPA (centromere protein A)
- CHORDC1 (cysteine and histidine rich domain containing 1)
- CRK (CRK proto-oncogene, adaptor protein)
- DLK1 (delta like non-canonical Notch ligand 1)
- EED (embryonic ectoderm development)
- ENC1 (ectodermal-neural cortex 1)
- EPS8 (EGFR pathway substrate 8, signaling adaptor)
- EZH2 (enhancer of zeste 2 polycomb repressive complex 2 subunit)
- FHL2 (four and a half LIM domains 2)
- FNBP4 (formin binding protein 4)
- FNDC3B (fibronectin type III domain containing 3B)
- FOXD1 (forkhead box D1)
- FOXJ3 (forkhead box J3)
- FOXO3 (forkhead box O3)
- GRWD1 (glutamate rich WD repeat containing 1)
- HMGCS1 (3-hydroxy-3-methylglutaryl-CoA synthase 1)
- HNRNPA1 (heterogeneous nuclear ribonucleoprotein A1)
- HNRNPDL (heterogeneous nuclear ribonucleoprotein D like)
- HSPA8 (heat shock protein family A (Hsp70) member 8)
- JMJD6 (jumonji domain containing 6, arginine demethylase and lysine hydroxylase)
- KEAP1 (kelch like ECH associated protein 1)
- KIF23 (kinesin family member 23)
- KIF2C (kinesin family member 2C)
- MAP3K4 (mitogen-activated protein kinase kinase kinase 4)
- MBNL1 (muscleblind like splicing regulator 1)
- MBNL2 (muscleblind like splicing regulator 2)
- MED13 (mediator complex subunit 13)
- MGLL (monoglyceride lipase)
- MPRIP (myosin phosphatase Rho interacting protein)
- MTMR2 (myotubularin related protein 2)
- NET1 (neuroepithelial cell transforming 1)
- NOL11 (nucleolar protein 11)
- NR2F2 (nuclear receptor subfamily 2 group F member 2)
- NRIP1 (nuclear receptor interacting protein 1)
- PAFAH1B1 (platelet activating factor acetylhydrolase 1b regulatory subunit 1)
- PDGFC (platelet derived growth factor C)
- PDS5B (PDS5 cohesin associated factor B)
- PNN (pinin, desmosome associated protein)
- PPARG (peroxisome proliferator activated receptor gamma)
- PPP1R12A (protein phosphatase 1 regulatory subunit 12A)
- PRRC2C (proline rich coiled-coil 2C)
- PSPC1 (paraspeckle component 1)
- PTPN12 (protein tyrosine phosphatase non-receptor type 12)
- PTX3 (pentraxin 3)
- QKI (QKI, KH domain containing RNA binding)
- RBM25 (RNA binding motif protein 25)
- RYBP (RING1 and YY1 binding protein)
- SEC62 (SEC62 preprotein translocation factor)
- SLC12A2 (solute carrier family 12 member 2)
- SLC16A3 (solute carrier family 16 member 3)
- SLC7A1 (solute carrier family 7 member 1)
- SMAD3 (SMAD family member 3)
- SRSF5 (serine and arginine rich splicing factor 5)
- STAR (steroidogenic acute regulatory protein)
- SUZ12 (SUZ12 polycomb repressive complex 2 subunit)
- TAF1D (TATA-box binding protein associated factor, RNA polymerase I subunit D)
- TCF7L2 (transcription factor 7 like 2)
- TFF1 (trefoil factor 1)
- TIMM9 (translocase of inner mitochondrial membrane 9)
- TIPARP (TCDD inducible poly(ADP-ribose) polymerase)
- TLE1 (TLE family member 1, transcriptional corepressor)
- TLE4 (TLE family member 4, transcriptional corepressor)
- TRIM33 (tripartite motif containing 33)
- TSC22D2 (TSC22 domain family member 2)
- UBE3A (ubiquitin protein ligase E3A)
- USP22 (ubiquitin specific peptidase 22)
- USP3 (ubiquitin specific peptidase 3)
- WAC (WW domain containing adaptor with coiled-coil)
- WIPF2 (WAS/WASL interacting protein family member 2)
- YTHDC1 (YTH N6-methyladenosine RNA binding protein C1)
- ZCCHC8 (zinc finger CCHC-type containing 8)
- ZMYM2 (zinc finger MYM-type containing 2)
